KSR1
Homo sapiens, Harmonizome dataset LINCS L1000 CMAP CRISPR Knockout Consensus Signatures

kinase suppressor of ras 1.  (NCBI Entrez Gene Database, 8844)

Link: https://ncbi.nlm.nih.gov/gene/8844
Set type: gene perturbation
Association: gene-gene associations by differential expression of gene A following perturbation of gene B
Measurement: gene expression by L1000 assay

Increased expression (250):
PCNA, TACSTD2, S100P, ACKR3, CDKN1A, NIBAN1, IFI27, AKR1C2, G0S2, KYNU, SAT1, H2AC6, LYZ, KRT23, MX1, TCN1, CFB, LUM, GPNMB, STAT1, GPR137B, PLOD2, CTSB, TUBB2A, F3,
GABARAPL1, F5, TRIM22, NPL, MYRF, ALDH2, SELENOP, MSMB, IL1RN, IFI6, THBS2, HSPA1A, NKX3-1, ALOX5, ISG15, KRT19, AKR1C1, TAP1, UCP2, TPD52L1, FGB, DUSP3, MAF, FGG, RIN2,
CTSL, UPK1B, DST, EGFL6, SNAI2, COL15A1, ALB, PSCA, S100A11, HSPA6, ROBO1, HNMT, VNN1, CADM1, MFSD1, KRT13, CSTA, DSE, H2BC5, ORM1, FHOD3, F13A1, IRS1, GALNT3, RRBP1,
MUC5AC, TPST2, IRF9, MITF, ATF3, GALNT7, MFAP3L, PERP, TNC, CTSA, TBC1D9, CFH, APOL1, TSPAN1, CALB1, RARRES2, TFPI2, DAXX, JAG1, FMO1, PLBD1, FBP1, CCL4, SPATS2L, MIR22HG,
AK4, BTG1, FNDC3B, MNDA, PSAP, SOBP, TGIF1, CSTB, PANK2, CYP1B1, TRIP6, SLC31A2, BPHL, GNG11, ENPP1, CTSH, RCBTB2, SERPINB8, ANPEP, SDC4, ACVR1, H2BC21, CD40, RND3, DNAJB6,
CXCL8, TNFRSF10B, ELF3, HMOX1, ERBIN, MAGEA3, PXDC1, AOPEP, CXCL9, SERINC5, ALDOB, FOSB, LY6E, KCNJ15, NUSAP1, HGD, SERPINA1, FADS3, YPEL5, CAPN3, GLIPR1, POLR2D, ATP6V1G1, TNFSF13, WSB1,
BLNK, ACSL1, MX2, IGF1, KRT15, HBEGF, SPON2, L1CAM, RRAGD, TNFSF10, COL1A2, ARNT2, AKR1C3, PLAAT4, AZGP1, IDO1, CYBB, ALDH8A1, BASP1, LYPLA1, TSPO, MTUS1, MAPK6, SIK1, EGR1,
BCAS1, CYP4F3, IRF7, CDS2, ASAH1, CD58, DEFB1, HOMER3, GREM1, TYMP, PRPF40A, SLC30A1, FN1, GPATCH2, EVI2A, NSFL1C, NPAS2, GBE1, APOB, IL32, EPB41L1, TMBIM1, GPR87, PLEKHA5, DIO1,
CRISP3, DDRGK1, ABCC1, PLAUR, C21orf91, RTN2, SLC19A2, EPHA2, SH3BP4, TCIRG1, RPS27L, TFF1, LPAR6, FGA, C4BPB, SPOCK1, POSTN, TFRC, COL7A1, JUNB, RAMP1, PSMD14, MAFB, IFI44, GRB14,
S100A4, CPD, TXN, PLIN2, RAB5IF, TBL1X, SYNJ2, TPBG, COL6A3, TUFT1, PPM1H, VTN, CAB39, HPD, WNT5A, TP63, GPX2, MET, DIP2C, SLC2A1, TDO2, SECTM1, ARID4B, PICALM, GSDME

Decreased expression (250):
NETO2, HOPX, CDC20, LCP1, BEX1, CCNB2, CRABP2, POLE2, RNPS1, PLK1, MALL, CLCA1, UBR7, RPA3, FAR2, UGT2B17, POLG2, AKR7A2, FABP7, PNMA2, SHCBP1, FANCL, TSPAN7, DMAC2L, TIPIN,
PCSK1, PRKD3, ICAM2, ASCL1, SFTPD, ID3, COG2, GPA33, YEATS4, RBM3, SI, CHEK1, LPCAT1, CIT, RPS5, TSPAN13, CD320, FJX1, LTA4H, SPRED2, XYLT1, PI3, PIN1, DPYSL2, DLEU1,
RAPGEF5, BIRC5, SKIC8, GSTA4, GCG, SLC26A3, EFEMP1, PIMREG, SKP2, EMP2, SPINK5, CRABP1, LDB2, DERA, H1-10, GAL, PRPF8, NIP7, FBXO5, ATP8A1, MAP7, HOXA5, ANP32A, SORBS3, ELP5,
CHRNA5, KIF23, RAD51AP1, DLST, PRIM1, SUB1, PAPSS2, G3BP1, SNRPA, NPTX2, PRPS1, NAT10, UNG, IGLL1, FASN, MEX3D, FAM13A, RADX, TMEM38B, CXCL14, SNX10, NUDT11, NKX2-1, ACTL6A, MS4A12,
GEMIN2, AQP4, TCF7L2, S100A7, DCHS1, SPC25, TFF3, CACNA2D2, ADGRF5, MRPS2, TAF9B, HMG20B, HEATR1, P3H2, MEF2C, SPINK4, DEPP1, TSPAN12, SNHG14, TM2D3, NTHL1, RPL10, SPON1, BCL11A, CDCA3,
TUBGCP4, HAUS4, BTNL8, OIP5, AEBP1, ANGPT2, MANEA, HMMR, ZFP36L2, STMN2, ATP11B, FTO, PGC, BEX3, DNAJC12, TMEM255A, SINHCAF, GSE1, MEOX2, ID1, LMNB1, FCGBP, ITM2A, MAP2K6, POP4,
POLR2C, NOVA1, PPM1B, NFE2L2, HACD3, MIA, FOXM1, ARHGEF10, SFTPB, OXA1L, NEIL3, ZNF22, TOX, SIRT3, SPRY4, PSIP1, IMPDH2, PRG2, MAPKAPK5-AS1, MTERF3, SGPP1, JAM3, SPINK2, HADHA, ZW10,
TAF15, CCNA2, PTTG1, PTTG3P, FUS, NSD2, PRKAG2, MTHFD2L, SIVA1, SLC5A6, NUBPL, SMYD3, DCK, SRP72, PPAT, NUP160, DLGAP5, ANGEL2, CA4, KIF18A, UQCRC2, ANKS1B, SPRY1, NAP1L1, PDGFRA,
MEP1A, RNF144A, LGALS13, NDRG4, THYN1, EXOSC8, CNN3, FABP5, GUSBP3, SDHAF3, OAZ2, KRT20, POLR3G, TIMM9, NPR3, ADORA2B, TARBP1, SYT1, KLK5, PXMP2, RHOH, ZNF395, CAPRIN1, PRMT1, HAUS5,
ESD, PBK, SLC26A2, SLCO2A1, GPHN, LTBP2, NEK2, LIG1, CDKN3, PSMD10, FAM216A, AMD1, SERPINB6, MED6, GINS2, RFC3, TIMP3, PRMT3, HMGCS1, POLR2L, ATP10B, PTCH1, UBE2S, ANP32E, ALDH9A1
